Organism: Homo sapiens
Source: Enrichr library HDSigDB Human 2021
Set type: gene signatures collected for Huntington's disease research
Resource: https://www.hdinhd.org/

Genes (157):
NICN1, NSG2, TPD52L1, CTSV, PSMA5, MAGED1, OPRL1, GOT1, SLBP, TSG101, SYT16, MED19, TRIM27, NEUROD1, ARMC10, SLC25A5, CHCHD4, CRMP1, DDX25, PPM1G, CTNNA2, GID8, GLRX, COMMD1, CCT4,
POLR2D, DNAJC12, SPPL3, GAP43, CYB5R1, CNOT8, ZCCHC12, ALDH3A2, MAGEE1, SDHD, DEGS1, CCN3, FAM76A, PGRMC1, MRPL39, BHLHE22, RWDD2A, RAC3, UQCRFS1, PRSS12, ANXA7, CFAP36, ATP6AP1, TADA2A, TPI1,
NIF3L1, BCAS2, ALG5, EFNB2, ARL4C, LRRC3B, WDR54, BEX3, DCAF12L1, VPS4A, APMAP, CORO1C, RNASEH2B, MINPP1, PHYH, CMPK2, C1QBP, DLAT, ADCYAP1, HARS1, CCNE1, PEX11B, MARCKS, AMFR, DCAF12L2,
BLCAP, ZCCHC18, UQCRFS1P1, SLC25A11, FXYD6P3, RFXAP, DDX24, KAT5, WBP11, PSMD6, GLB1, FBXO21, RRAGA, CCNDBP1, USP5, HP1BP3, NIPSNAP1, DYM, CNIH3, ATP5F1A, THYN1, DTD1, TSR2, ATP5F1B, DDX56,
CTSL, SLC25A12, YARS1, BEX1, MGAT2, SLC49A4, PSMG2, TMEM117, STARD7, PRMT1, LRPAP1, MESD, FXYD6, AATF, SCG5, TIMM29, UBQLN2, SSTR1, ACTR1A, PRUNE1, MB21D2, MAP2K1, BEX2, TIMP2, PHF10,
TMEM165, MMADHC, UTP3, CAMLG, CRCP, SLC6A15, ACOT9, SLC39A6, GDI1, GALK2, IFNGR2, NUB1, PNPO, COPS6, FYRD1, BUB3, ABRACL, TRIM32, SLITRK5, NDUFA9, CLVS2, ATPAF2, SILC1, DYNC1I1, PEX19,
PSPC1, DCTN6, GPD1L, ASB8, TRIM35, SPRN, PRDX2

Gene set: Cortex RNA M41 Module (Lightsteelblue1) PMID26900923
Study: PMID:26900923
